Organism: Rattus norvegicus
Source: Enrichr library DrugMatrix
Set type: genes differentially expressed in rat or human cells and tissues after a compound
Resource: https://ntp.niehs.nih.gov/drugmatrix/

Up-regulated or higher (290):
Abcc3 Abhd18 Abtb2 Acsl1 Acss2 Actn2 Adora3 Adprhl1 Adra1b Agl Ak3 Akap4 Aldh3a2 Anp32e Aoc3 Apoe Apoo Aqp7 Araf Arid2 Arl6ip5 Atp1b1 Atp2b1 Atp5f1a Atp5po
Baat Bach1 Bag3 Baiap2 Banf1 Bfar Bgn Bhlhe41 Brd2 C1qb C1qc Cacna2d1 Capn15 Casq2 Cavin1 Ccl2 Ccl6 Ccng1 Cd14 Cd1d1 Cd36 Chst10 Cisd1 Clcn1 Clic2
Clic5 Clp1 Clu Cops9 Cpd Cpt2 Crat Cs Cspg4 Csrp3 Ctsd Ctss Cx3cl1 Cxxc5 Dapk1 Dcxr Ddit4l Ddx27 Ddx6 Decr1 Dhrs1 Dkk3 Dlc1 Dsp Dus1l
Dusp2 Dusp7 Eln Emc3 Entrep1 Ephx1 Esd Faap24 Fbln2 Fgl2 Fhl1 Fitm2 Fkbp5 Gadd45a Gal Gatad2b Gda Gdi2 Ghdc Glod5 Glul Gnao1 Got2 Gpihbp1 Gpnmb
Gpx3 Gspt1 Gsta2 Gstp1 Hal Hand1 Herpud1 Hip1 Hipk2 Hmga2 Hmgn3 Hnrnpa1 Hrg Hspa4 Hspa5 Hspb6 Hspb7 Id3 Idh3g Immt Inhbe Irf2bpl Isg20l1 Ivd Ivns1abp
Jade1 Jam2 Kansl2 Kcna2 Kcnk3 Kiaa1191 Klhl41 Lamp1 Laptm4b Lman1 Lmcd1 Lmod2 LOC120102456 Lrpap1 Lyve1 Maf1 Mag Map1a Map2k1 Map3k12 Mapk8ip1 Mat2b Mdh2 Med1 Mfge8
Mgat3 Mllt6 Mrpl16 Mrps5 Mylk3 Myo9b Mypn Ndrg4 Ndufb11 Ndufs2 Nedd4 Nfe2l2 Nlgn2 Notch1 Nptxr Nudt4 Nudt7 Pabir1 Pacsin3 Pcmtd2 Pdia3 Pdk2 Pdk4 Pdlim3 Pdp1
Pdrg1 Pecr Penk Perp Pgk1 Phlda3 Pkig Pklr Pld2 Plec Pln Pnpla2 Pola2 Polr2c Popdc2 Ppm1b Ppp1cb Ppp1r18 Ppp1r9b Ppp2ca Ppp2r1b Ppp4r3a Prdx2 Prkag2 Prph
Psenen Psma1 Psmd4 Ptgds Ptgis Ptgr1 Ptp4a3 Ptpn11 Pts Puf60 Qsox1 Rab11b Rad23b Rd3l Rere Retsat Rhot1 Rnase4 Rnf10 Rnps1 Rps20 Rraga Rtl8a S100a4 S100a9
Scfd1 Scn4a Scn7a Scp2 Sdhb Sec31a Selenop Sert1 Sertad2 Sf3b2 Slc25a20 Slc25a30 Slc25a4 Slc6a18 Sln Smad5 Snw1 Snx33 Sorbs1 Srrm2 Srsf5 Stard10 Stard7 Stat3 Stmp1
Suclg1 Sult1a1 Dst Sumo3 Swi5 Sytl2 Tacr1 Tceal9 Tcp11l2 Thada Thbs4 Thtpa Tjp1 Tmem50b Tmod1 Tnf Tnfrsf12a Tnrc6a Tns1 Tpd52l1 Trim28 Trim72 Tsc22d1 Tsc22d4 Tst
Tubb4b Txn1 Txnip Ube2b Ucp2 Usp2 Vamp5 Vipr1 Vmp1 Vps51 Wbp2 Ybx3 Ypel3 Zfand6 Zfp36l2

Down-regulated or lower (310):
Myh9, Myadm, Slc25a3, Hacd1, Tmem126a, Trak1, Spink8, Sdhd, Bsg, C1h19orf81, Afg3l2, Lamb1, Pdk1, Rpsa, Mlip, Mrps15, Psma2, Churc1, Grpel1, C1h11orf58, Cryab, Calm3, Smyd2, Col5a3, Dnajc15,
Doc2g, Tnni3k, Rbpms, Apln, LOC364802, Mrps23, Tmem82, Stmn1, Htra3, Gpc1, Ccl5, Slc38a2, Rpl10, Myh11, Tmem65, Rpl32, Mrpl11, Ndufb5, Ndufb10, Ndufa5, RT1-DMb, Mrpl15, Tspan3, Sparcl1, Rps17,
Acadl, Tmed7, Pttg1ip, Tigar, Inha, Tgoln2, Myl3, Hspa8, Ybx1, Tle5, Actr10, Ppa1, Mrps35, Egln3, Dusp3, Ccdc141, Schip1, Mmp15, Emc10, Vdac2, Ugp2, Fyttd1, Col4a5, Rnpep, Psme4,
Mrpl28, Coa5, Cd63, Ppp1r3c, Fam162a, Itgb1bp2, Jtb, Ola1, Chchd3, Hadh, Mcrip2, Micos10, Arap1, Ankrd9, Btbd1, Tppp3, Uqcrc2, Coq10a, Uqcc2, Rpl12, Calm2, Dhrs7c, Cox18, Tnni3, Coq3,
Tpm1, Kgd4, Nrep, Cmbl, Hk1, Ndufaf8, LOC690109, Psmb3, Cxcl12, Fhl2, Bola1, Tcf4, Anxa5, Ccdc80, Pfdn2, Ywhah, Fbxw5, Atp5mf, Nap1l4, Ndufa10l1, Psma5, Coq7, Sptbn1, Ltbp4, Alkbh3,
Btg2, Rab11a, Dyrk2, Uap1l1, Atf3, Dlat, Cops4, Mrpl45, Xirp1, Sod2, Timm10, Tpm4, Sparc, Col6a1, Rcan2, Aldh6a1, Phb2, Cisd3, Fam120a, Pacc1, Rpl39, LOC100910973, Cdv3l1, St3gal6, Ldhal1,
Gipc2, Timm17a, Ran, Pxdn, Cavin3, Atp5mc3, Ube2j2, Spag9, Sod1, Acadm, Mrpl41, Inpp5a, Bola3, Mif, Ap1s2, Cox7b, Cox5a, Mpc1, Nomo1, Rps19, Samm50, Marcks, Cxcl9, Fos, Usp14,
Rangrf, Vegfa, Cox10, Tagln2, Timm21, Ldhb, Mtx2, Hadhb, Arl2bp, Prdx1, Miga2, Gja1, Nek7, Rnf7, Flna, Acaa2, Rps6, Klf4, Me3, Tfrc, Dennd2b, Sh3bgr, Ankrd10, Acta1, Col4a1,
Il2rg, Vim, Bmal1, Esam, Psma4, Vegfb, Hmgb1, Rps11, Psmc2, Vdac3, Slc12a7, Dhrs11, Cidea, Mrpl27, Tmem38a, Rpl23, Fabp4, Enpep, Zeb1, RGD1565157, Abra, Igfbp5, Smim7, Babam2, Ndufb8,
Pcolce, Snrnp27, Wdr1, Acy1, Cog2, Pkdcc, Gclm, Ndufb7, Cd74, Psme2, Mybpc3, Cox8b, Lrpprc, Fth1, Urod, Fkbp1a, Tmem134, Tagln, Alas1, Mrpl18, Ehd4, Hspe1, Tcea3, Pacsin2, Rps8,
Tubb5, Atp5f1c, Habp4, Ndufv2, Slain2, Trim35, Nme2, Galnt2, Nid2, Rack1, Fmc1, Prkar1a, Timm13, Ehd2, Akt1, Cycs, Ndufa3, Cep85, C18h18orf32, Klc1, Serbp1, RT1-Da, Depp1, Csde1, Tbca,
Hikeshi, Use1, Slco2b1, Akt2, Ddi2, Zfp638, Uqcrh, Ptcd3, Kcnt1, Rbis, Col6a3, Ckm, Cav1, Hdip1, Cox6a2, Pgam1, RGD1561181, Acta2, Acat1, Rps15, Irf7, Atp6v0e2, Septin2, Fblim1, Arhgap21,
Macrod1, Sub1, Eef2, Rps3a, Pcsk6, Cox17, Akr1a1, Mavs, Ltap1, Selenow

Gene set: Hydrocortisone-56 mg/kg in Corn Oil-Rat-Heart-5d
